Organism: Homo sapiens
Source: Harmonizome dataset CMAP Signatures of Differentially Expressed Genes for Small Molecules
Set type: small molecule perturbation
Association: gene-small molecule associations by differential expression of gene following small molecule perturbation
Measurement: gene expression by microarray

Increased expression (100):
- CADM4 (cell adhesion molecule 4)
- DCTN2 (dynactin subunit 2)
- AAGAB (alpha and gamma adaptin binding protein)
- APAF1 (apoptotic peptidase activating factor 1)
- LILRB3 (leukocyte immunoglobulin like receptor B3)
- HOXB6 (homeobox B6)
- CFAP410 (cilia and flagella associated protein 410)
- ZNF234 (zinc finger protein 234)
- ZNF639 (zinc finger protein 639)
- FUT6 (fucosyltransferase 6)
- HCFC1 (host cell factor C1)
- SIGLEC8 (sialic acid binding Ig like lectin 8)
- HOXB2 (homeobox B2)
- GREB1L (GREB1 like retinoic acid receptor coactivator)
- ZFYVE9 (zinc finger FYVE-type containing 9)
- SIPA1L3 (signal induced proliferation associated 1 like 3)
- DOK4 (docking protein 4)
- PGR (progesterone receptor)
- KIAA0319L (KIAA0319 like)
- TSC2 (TSC complex subunit 2)
- SAYSD1 (SAYSVFN motif domain containing 1)
- SELP (selectin P)
- QTMAN (queuosine-tRNA mannosyltransferase)
- REC8 (REC8 meiotic cohesin complex component)
- CLCN7 (Cl-/H+ antiporter 7)
- MTOR (mechanistic target of rapamycin kinase)
- NPPA (natriuretic peptide A)
- CBFA2T2 (CBFA2/RUNX1 partner transcriptional co-repressor 2)
- PTGDR2 (prostaglandin D2 receptor 2)
- CTIF (cap binding complex dependent translation initiation factor)
- PURG (purine rich element binding protein G)
- AKAP1 (A-kinase anchoring protein 1)
- HECW1 (HECT, C2 and WW domain containing E3 ubiquitin protein ligase 1)
- TMEM63A (transmembrane protein 63A)
- CRYAB (crystallin alpha B)
- LINC00260 (long independently transcribed non-coding RNA 260)
- C19orf73 (chromosome 19 open reading frame 73)
- APLNR (apelin receptor)
- RGS5 (regulator of G protein signaling 5)
- CROCCP3 (CROCC pseudogene 3)
- ZFP36L1 (ZFP36 like 1 zinc finger CCCH-type)
- ACP3 (acid phosphatase 3)
- PTPN12 (protein tyrosine phosphatase non-receptor type 12)
- CD1E (CD1e molecule)
- DLC1 (DLC1 Rho GTPase activating protein)
- ZFPL1 (zinc finger protein like 1)
- HDAC7 (histone deacetylase 7)
- SLCO4C1 (solute carrier organic anion transporter family member 4C1)
- ADGRA2 (adhesion G protein-coupled receptor A2)
- LGR5 (leucine rich repeat containing G protein-coupled receptor 5)
- ELL (elongation factor for RNA polymerase II)
- SPDEF (SAM pointed domain containing ETS transcription factor)
- GPM6A (glycoprotein M6A)
- GPR137 (G protein-coupled receptor 137)
- TGFBR3 (transforming growth factor beta receptor 3)
- C1orf54 (chromosome 1 open reading frame 54)
- ARVCF (ARVCF delta catenin family member)
- BAIAP3 (BAI1 associated protein 3)
- PTHLH (parathyroid hormone like hormone)
- FBXW10B (F-box and WD repeat domain containing 10B)
- LYVE1 (lymphatic vessel endothelial hyaluronan receptor 1)
- ANXA2P1 (annexin A2 pseudogene 1)
- HUWE1 (HECT, UBA and WWE domain containing E3 ubiquitin protein ligase 1)
- FST (follistatin)
- ZNF518A (zinc finger protein 518A)
- SIRT4 (sirtuin 4)
- UCHL1 (ubiquitin C-terminal hydrolase L1)
- NPR3 (natriuretic peptide receptor 3)
- BCAM (basal cell adhesion molecule (Lutheran blood group))
- HS6ST1 (heparan sulfate 6-O-sulfotransferase 1)
- CD48 (CD48 molecule)
- NDN (necdin, MAGE family member)
- MARK4 (microtubule affinity regulating kinase 4)
- USB1 (U6 snRNA biogenesis phosphodiesterase 1)
- MTSS2 (MTSS I-BAR domain containing 2)
- ASAP3 (ArfGAP with SH3 domain, ankyrin repeat and PH domain 3)
- BIRC7 (baculoviral IAP repeat containing 7)
- CYLD (CYLD lysine 63 deubiquitinase)
- CASP10 (caspase 10)
- AQP3 (aquaporin 3 (Gill blood group))
- THSD4 (thrombospondin type 1 domain containing 4)
- SLC35D1 (solute carrier family 35 member D1)
- SLC52A1 (solute carrier family 52 member 1)
- ST6GAL1 (ST6 beta-galactoside alpha-2,6-sialyltransferase 1)
- ALOX5AP (arachidonate 5-lipoxygenase activating protein)
- FGF4 (fibroblast growth factor 4)
- GRM8 (glutamate metabotropic receptor 8)
- CLIC5 (CLIC family member 5)
- NALF1 (NALCN channel auxiliary factor 1)
- TENT5C (terminal nucleotidyltransferase 5C)
- TM4SF5 (transmembrane 4 L six family member 5)
- LAMC2 (laminin subunit gamma 2)
- KHDRBS1 (KH RNA binding domain containing, signal transduction associated 1)
- SEMA7A (semaphorin 7A (JohnMiltonHagen blood group))
- MPZ (myelin protein zero)
- GLRX3 (glutaredoxin 3)
- MUC3B (mucin 3B, cell surface associated)
- HSPA6 (heat shock protein family A (Hsp70) member 6)
- CEP41 (centrosomal protein 41)
- CRYGD (crystallin gamma D)

Decreased expression (99):
A1CF ABCA12 ABHD18 ABI3BP ABL2 ACADS ADCY7 AFAP1 APOD ARHGDIB ARRB1 B3GALT4 B3GNT4 B9D2 BTF3P12 CACNA1H CAMK1 CBL CCDC134 CCDC85C CD80 CORO7 CPPED1 CRIP1 DCP1A
DDIT3 DDX51 DNAH17 DNAJB2 DNALI1 DPY19L1P1 ELSPBP1 ERCC4 ERCC6 ERN2 ETNK2 FAM131A FMOD GADD45G GAMT GTF2H3 H2AC13 HOXA4 KIR2DS1 KLHDC8A KLK5 LAMP3 MAP4K2 MAST3 MEFV
MRPL41 NFKBIL1 NOCT NPIPB15 NT5E OR2F1 OVGP1 PCDHA6 PEX26 PIM2 PLA2G4C PPIP5K1 PPP2R3B PTPRCAP RCAN3 RCBTB2 RFPL1S RHOBTB2 RIPK1 RNF19A RNPEPL1 SCAI SCGB2A2 SEMA4D SLC35C1
SLC37A1 SLC5A5 SLC9A8 SND1-IT1 SNTA1 STIM1 STRA6 SUGP1 SYNC TBKBP1 TIMM50 TLE5 TRAIP TRIM36 TRPC5 TSGA10 TUBA3C UBQLN4 USP36 VEGFC XRCC2 YIF1B ZFHX3 ZNF532

Set: oxymetazoline-2278
